Set: Pmp22 KO mouse GSE1947 sample 947
Species: Mus musculus
Database: Enrichr library Gene Perturbations from GEO
Study: GSE1947
Set type: genes differentially expressed after knockdown, knockout, mutation or overexpression of the named gene
Resource: http://www.ncbi.nlm.nih.gov/geo/

Up-regulated or higher (259):
Dag1, Sbno1, Dync1h1, Fos, Rpl7, Tpm3, Cttn, Arhgap39, Sgk1, Igf2bp2, Amfr, Postn, Angptl2, Furin, Serpine2, Slc12a2, Prkacb, Marchf7, Lims1, Sat1, Cep350, Rab12, Tpt1, Phldb2, Prkar1a,
Srrt, Ndrg1, Golga7, Map3k1, Rps17, Rc3h2, Dnaaf10, Bmi1, Ptp4a2, Arglu1, 2610005L07Rik, Mcl1, Fam76b, Zfand6, Tmed7, H2-L, Upf3b, Rbms1, Herc1, Hif1a, Nfyb, Itih5, Emid1, Myh9, 1600014C10Rik,
Abcg1, Galnt6, Bmp8a, Gjb2, Adgrd1, Cbx4, Fkbp9, LOC100044627, Pisd, Etv1, Arl5a, Xist, Aplnr, Gm11847, Tpp1, S100a4, Plekha1, Id2, Bub3, C3, Cd47, Sptbn1, Septin2, Cerk, Atg12,
Lbp, Rhou, Ctbp1, Arhgef7, Ss18l2, Ss18, Sox2, Pcdh7, Fnta, Prnp, Dcn, Crebbp, Clk1, Lin7c, Ahnak, Itga6, Sqstm1, Id4, Efnb1, St6gal1, Apobec1, Zfr, Ubb, Cadm1, Csnk1a1,
Crhr1, Socs3, Clock, P2rx4, Gm4354, Retreg1, Snx6, Pou3f1, Top1, Rpl34, Gpc1, Csrp2, Pam, Laptm5, Erdr1x, Klf6, Lamc1, Cpe, Zfp36l1, Ice1, S100b, Notch1, Agap1, Wnk1, Hmgb3,
Mef2d, Col5a2, Sh3bp1, Plxnd1, Ctsb, Kcna7, Jarid2, Cnn3, Chd4, Srebf1, Gpr137b-ps, Sox4, Acsm3, Prl6a1, Iqgap1, Selenot, Spata13, Chuk, AW549877, Tra2b, Sp1, Cdc42se2, Cachd1, Srsf11, Rpl5,
Rps27a, Ezr, Cd200, Spp1, Ankrd28, Ppid, Arpc2, Sla, Kdm6a, Npc1, Itm2b, Rbbp4, Abca1, Ddx17, Ccnd1, Rsrp1, Ptges3, Pitx1, Serinc3, Atp6v1g1, Cbfb, Kdelr1, Kmt2e, Sec61a1, Egr2,
Ywhag, Brd4, Thbs2, Krt8, Anxa1, C1ql1, Txndc16, Ptma, Zfp362, Set, Axl, Cyb5r3, Rasd1, Banp, Med22, 1700073E17Rik, Wsb1, Osmr, Fmnl3, Qki, Hsd17b11, Aatk, Itgav, Itgb1, Ptpn12,
Eeig1, Atp1b3, Plp1, Nacc2, Srsf6, Inpp4a, Prkca, Slc25a15, Mtpn, Gbp7, Xpr1, Fgl2, Tubg1, Fbln2, Cbx6, Lamb1, LOC674800, Hnrnpdl, Pira13, Ptpre, Snrpe, Slc44a1, App, Ybx1, Cuedc2,
Spg21, Nfatc1, Lhcgr, Tle3, Igk-V1, Npm1, Ywhaq, Gm6570, Rps24, Tnfrsf21, Bzw2, Rbx1, Sf3b2, Pdgfa, Tnc, C80068, Il10rb, Otud4, Csrp1, Ppp3ca, Ctss, Reln, Gnb4, C79329, Paxbp1,
Unc119b, Mycbp2, Rpl22l1, Zmynd11, Actg1, Kcna1, Prelid1, Dpep1, Stt3b

Down-regulated or lower (341):
Hba-a1, Sirt2, Sft2d1, Gas6, Abcg2, Anxa3, Tubb5, Esd, Itm2c, Myadm, 4833439L19Rik, Mup5, Fth1, Nucb1, Aldoa, Glod4, Fabp4, Hmgcs1, Aldh2, Rtn4, Tmem176b, Pomc, Copz2, Fscn1, Yipf1,
Paip2b, Mir686, Mup4, Tmem223, Sdhb, Tmem176a, Ckb, Maged2, Mup1, Fdft1, Echs1, Acly, Eno3, Sgce, Cops9, GM19491, Hsd17b10, Elovl6, Pttg1ip, Igfbp6, Ldhb, Romo1, Gm3724, Serp1, Adipoq,
Bcap31, Ergic3, Gstk1, B2m, Cox5b, Pdha1, Rplp0, Pcyt2, Tnnc2, Rbbp7, Anapc5, Cox7a2, Tubb6, P4ha1, Ndufv1, Rps10, Vwa7, Myl12a, Sbds, Cct5, Atp5f1a, Ckm, Slc25a4, Arpc1a, Cyp51,
S100a11, Ndufa13, Gstm1, Serping1, Aldoart2, Gm11353, Dhrs7, Maged1, Rtn3, Rnasek, Mrps12, Rpl13, Psmc2, Ftl1-ps2, Park7, Cox6a1, Mbp, H19, Nudcd3, Mal, Col6a1, Actc1, Prdx5, Acaa2, Sprr2j-ps,
Stmn1, Ldlr, Akr1a1, Atp5pf, Col1a2, Cdo1, 6430706D22Rik, Cavin2, Rps16-ps2, Dynlrb1, Arf1, Rnase4, Egln1, Acta2, Reep5, Col6a2, Ndufa2, Cst3, Polr2l, Abcd3, Rps3a1, Cfhr4, Vps28, Akr1b1, Ndufb3,
Rps11, H2-Q7, Sod1, Ndfip2, Atp1a2, Vamp3, Mt1, Sh3bgrl, Kcnk1, Cct7, Omt2b, Lmo7, Jam3, Enpp2, Psmb7, H2-T13, Art3, Tsnax, Clptm1l, Gapdh, Tpm1, Pvalb, Msmo1, Dynll1, Rab5if,
Sesn1, Serpinb6a, Hsp90ab1, Pfdn2, Rab2a, Pgm2, Myl1, Col3a1, Lox, Hspb2, Smoc2, Cog6, Ly6a, Sqle, Tpi1, Anxa5, Myl9, Ndufc1, Ubc, Fdps, Ddah2, Mup7, Rpl8, Gpc3, Hcfc1r1,
Dbp, Cfh, Ndufb5, Cpxm2, Uqcrh, Tnni2, Arl2bp, Hbb-b2, Cmbl, Ankrd33b, H1f2, Psma6, Mylpf, Mprip, Eef1d, Morf4l1, Cdon, Uqcrb, Inpp5a, Tuba1c, Ccl6, Ldha, Ndufa9, Pea15a, Rnaset2a,
Mapk3, Myh4, Fgf1, Sult1a1, Mpdz, Fstl1, Col6a3, Cfd, Zwint, Fkbp1a, Gabarapl1, Dbi, Tmod3, MARC2, Fgf4, Atp2a1, Erbb4, Ndufb11, Hba-a2, Fdx1, Plpp3, Brk1, Cd74, Vkorc1, Psmb8,
Rps3, Clta, Tmem119, Unc50, Tkt, BC004004, Calm1, Saraf, Lum, Npc2, Tmem160, Fads1, Ech1, Col13a1, Clec3b, S100a6, Gab1, Itgb4, Cmtm6, Tuba1b, Itm2a, Gm10845, Anxa2, Cox17, Dhcr24,
Hbb-b1, Slc27a1, Adh5, Pdhb, Oat, Crip1, Pgk1, Rbp4, Rpl23a, Mrpl51, Ddit4, Snx3, Ostf1, Haus5, LOC100048884, Scd1, Crtap, Laptm4b, Tmem59, Prdx6, H2-K1, Krtcap2, Idi1, Actn3, Rarres2,
Cacna2d3, Tnnt3, Cyp2e1, Eid1, Copa, Sptssa, Cav1, Fxyd1, Ctsl, Serpind1, Cd99, Gsn, Arl1, Cldn5, Rps2, Ndrg2, Hsbp1, Rtn1, Tagln, Suclg1, H2-Aa, H3c14, Acta1, Slc25a1, Slc22a17,
Oaz1-ps, Ap4s1, Rabac1, Naxe, Ostc, Gm10709, Cd81, Gja1, H2-D1, Eef1a2, BC031181, Smdt1, Islr, Myh1, Itpkb, Col1a1, Sptlc2, Sncg, Sar1a, Gsk3a, Cavin3, Ndufa5, Sparcl1, Hint1, Arl6ip1,
Txn1, Rab5a, Rps26, Sc5d, Sdc4, H2-T11-ps, Pmp22, Ca3, Ndufs6, Ube2v1, Rpl41, Fcgrt, Rpl28, Arln, Laptm4a, Rpl6
